Gene list: Asciminib_NCI-H23
Species: Homo sapiens
Database: Harmonizome dataset Tahoe Therapeutics Tahoe 100M Perturbation Atlas
Description: Asciminib perturbation in NCI-H23 cell line (Tahoe Therapeutics)
Set type: drug perturbation
Association: gene-drug perturbation associations by differential expression of gene following drug perturbation
Measurement: gene expression by RNA-seq

Increased expression (100):
HSP90AB1 AKAP12 ERRFI1 MACF1 YBX3 PPP6R3 CAMTA1 CSDE1 OGA ERO1A UBC CTTN TPM3 KDM2A NIPBL CEP250 SNRNP200 SAMD4A ASH1L SRPK1 ANKRD36 KDM3A TRIO PRELID2 YWHAZ
RRM2 ACTR3 VIM CEP192 ZFAND3 XPO1 MYH9 RTN4 UAP1 TMEM165 DDX5 MKLN1 GNAI3 APP GBE1 HLA-B UBE2K BBX ARFGEF2 ASAP1 PUM2 LDHA RNF169 DYNC1H1 UBR5
HNRNPH1 YWHAE CTNNBL1 ZFC3H1 AGAP1 ITPR2 KHDC4 AHNAK MATR3 WIPF2 TNPO1 EIF2AK3 WDPCP MSN KRT18 CLTC SBNO1 CCT4 CDC5L HNRNPA1 CPNE1 MYL6 CHD1L TBK1 SLC25A36
HNRNPU FMNL2 NPM1 PLCB4 EIF4B BNIP3L PFKP RABGEF1 RBPJ SCD MDM2 ENO1 TNKS YWHAG SLC35F5 POLR2B R3HDM2 HSPA8 IGF2BP3 SEC23A RAB6A SF3B2 TM9SF3 ANLN ATP2C1

Decreased expression (100):
- GAPDH (glyceraldehyde-3-phosphate dehydrogenase)
- EGR1 (early growth response 1)
- PABPC1 (poly(A) binding protein cytoplasmic 1)
- NABP1 (nucleic acid binding protein 1)
- STAT1 (signal transducer and activator of transcription 1)
- SLC38A2 (solute carrier family 38 member 2)
- OSMR (oncostatin M receptor)
- PHLDA1 (pleckstrin homology like domain family A member 1)
- SEMA3C (semaphorin 3C)
- HSP90B1 (heat shock protein 90 beta family member 1)
- ELL2 (elongation factor for RNA polymerase II 2)
- EEF2 (eukaryotic translation elongation factor 2)
- ZNFX1 (zinc finger NFX1-type containing 1)
- POTEF (POTE ankyrin domain family member F)
- SMC4 (structural maintenance of chromosomes 4)
- MORF4L2 (mortality factor 4 like 2)
- EIF5B (eukaryotic translation initiation factor 5B)
- ACTG1 (actin gamma 1)
- RIMS2 (regulating synaptic membrane exocytosis 2)
- EIF4G3 (eukaryotic translation initiation factor 4 gamma 3)
- LOC102724023 (glutamine amidotransferase class 1 domain containing 3B)
- PNPT1 (polyribonucleotide nucleotidyltransferase 1)
- ADAR (adenosine deaminase RNA specific)
- REL (REL proto-oncogene, NF-kB subunit)
- THOC2 (THO complex subunit 2)
- RPL37 (ribosomal protein L37)
- POLR2A (RNA polymerase II subunit A)
- EIF2AK2 (eukaryotic translation initiation factor 2 alpha kinase 2)
- PLSCR1 (phospholipid scramblase 1)
- THSD4 (thrombospondin type 1 domain containing 4)
- SPRED2 (sprouty related EVH1 domain containing 2)
- RPL28 (ribosomal protein L28)
- GNAS (GNAS complex locus)
- RPS2 (ribosomal protein S2)
- RPL26 (ribosomal protein L26)
- RPS27 (ribosomal protein S27)
- SBF2 (SET binding factor 2)
- PMP22 (peripheral myelin protein 22)
- KTN1 (kinectin 1)
- RBBP6 (RB binding protein 6, ubiquitin ligase)
- HELZ2 (helicase with zinc finger 2)
- RPS6 (ribosomal protein S6)
- RPLP1 (ribosomal protein lateral stalk subunit P1)
- RIGI (RNA sensor RIG-I)
- RPS25 (ribosomal protein S25)
- TRIP12 (thyroid hormone receptor interactor 12)
- PHC2 (polyhomeotic homolog 2)
- KMT2D (lysine methyltransferase 2D)
- NBEA (neurobeachin)
- E2F3 (E2F transcription factor 3)
- CEP128 (centrosomal protein 128)
- ZBTB20 (zinc finger and BTB domain containing 20)
- MAP7 (microtubule associated protein 7)
- NR4A1 (nuclear receptor subfamily 4 group A member 1)
- AGRN (agrin)
- TAF1D (TATA-box binding protein associated factor, RNA polymerase I subunit D)
- TXNRD1 (thioredoxin reductase 1)
- PRH1 (proline rich protein HaeIII subfamily 1)
- C6orf62 (chromosome 6 open reading frame 62)
- PDE10A (phosphodiesterase 10A)
- ATP5F1B (ATP synthase F1 subunit beta)
- PFN1 (profilin 1)
- RPL34 (ribosomal protein L34)
- STAT2 (signal transducer and activator of transcription 2)
- YBX1 (Y-box binding protein 1)
- GOLGB1 (golgin B1)
- PTMS (parathymosin)
- SHC1 (SHC adaptor protein 1)
- PHIP (PHIP subunit of CUL4-Ring ligase complex)
- JUN (Jun proto-oncogene, AP-1 transcription factor subunit)
- MIDN (midnolin)
- BRD2 (bromodomain containing 2)
- HIVEP1 (HIVEP zinc finger 1)
- DDIT3 (DNA damage inducible transcript 3)
- AKAP9 (A-kinase anchoring protein 9)
- GARS1 (glycyl-tRNA synthetase 1)
- CFAP44 (cilia and flagella associated protein 44)
- SENP6 (SUMO specific peptidase 6)
- DLG1 (discs large MAGUK scaffold protein 1)
- NCOA7 (nuclear receptor coactivator 7)
- ERLEC1 (endoplasmic reticulum lectin 1)
- BICD1 (BICD cargo adaptor 1)
- CEP112 (centrosomal protein 112)
- RPL5 (ribosomal protein L5)
- HMGA1 (high mobility group AT-hook 1)
- PARP14 (poly(ADP-ribose) polymerase family member 14)
- PARN (poly(A)-specific ribonuclease)
- RPL12 (ribosomal protein L12)
- ARHGEF12 (Rho guanine nucleotide exchange factor 12)
- NDRG1 (N-myc downstream regulated 1)
- FOS (Fos proto-oncogene, AP-1 transcription factor subunit)
- DNAH14 (dynein axonemal heavy chain 14)
- FOSB (FosB proto-oncogene, AP-1 transcription factor subunit)
- UGGT2 (UDP-glucose glycoprotein glucosyltransferase 2)
- VMP1 (vacuole membrane protein 1)
- RPL23 (ribosomal protein L23)
- PDSS2 (decaprenyl diphosphate synthase subunit 2)
- DCBLD2 (discoidin, CUB and LCCL domain containing 2)
- AP1S3 (adaptor related protein complex 1 subunit sigma 3)
- FOXP1 (forkhead box P1)
